# LJP006 A549 24H-GDC-0941-3.33

Organism: Homo sapiens
Source: Enrichr library LINCS L1000 Chem Pert
Set type: genes differentially expressed after treatment with a drug or compound
Resource: https://clue.io/

Up-regulated or higher (112):
ABCC3, ACKR3, AGTR1, AMIGO2, ANXA4, ARMCX1, ASAH1, BEX1, BEX3, BTG1, CAST, CAV2, CCNG2, CCPG1, CD55, CD59, CDC42EP3, CFB, CFH, CHI3L1, COLEC12, CP, CREBL2, CUTA, CXADR,
CYP1B1, CYP3A5, DAB2, DCLK1, DCN, DDX17, DDX3Y, DNAJC12, DPYD, DUSP4, DUSP6, EFEMP1, EXT1, F5, FCGBP, FDFT1, FGG, FLRT2, FLRT3, FOXO4, FZD7, GALC, GJA1, GNA15, GPX4,
GRN, H2AC6, H2BC5, HBP1, HEBP1, HLA-E, HP, HPGD, HSD17B11, IFIT3, INSIG1, IRS1, IRS2, ITGBL1, KCTD12, KRT7, LAMP2, LDLR, LDOC1, LEPR, LGALS3BP, LGALS8, LMO2, LXN, MAF,
MAGED2, MAGI2, MARCKS, MGLL, MMP7, MTMR11, NAV2, NCF2, NUAK1, ORAI3, OSBPL1A, PAPSS2, PIEZO2, PROS1, RABGAP1L, RASGRP1, REEP5, SH3BGRL, SLC1A1, SLC35E2B, SLK, SYT17, TFAP2A, TFPI, TIMP1,
TIPARP, TM4SF1, TM4SF4, TMC5, TOX3, TPP1, TRAPPC6A, TSPAN8, TXNIP, VAT1, VNN1, YPEL5

Down-regulated or lower (101):
- CENPF (centromere protein F)
- PRPF4 (pre-mRNA splicing tri-snRNP complex factor PRPF4)
- YKT6 (YKT6 vesicular SNARE protein)
- ATAD2 (ATPase family AAA domain containing 2)
- CSE1L (chromosome segregation 1 like)
- SMC2 (structural maintenance of chromosomes 2)
- VRK1 (VRK serine/threonine kinase 1)
- GINS1 (GINS complex subunit 1)
- E2F2 (E2F transcription factor 2)
- NCBP1 (nuclear cap binding protein subunit 1)
- POLE2 (DNA polymerase epsilon 2, accessory subunit)
- MYBL2 (MYB proto-oncogene like 2)
- TPX2 (TPX2 microtubule nucleation factor)
- KIF20A (kinesin family member 20A)
- MYCBP (MYC binding protein)
- EXOSC4 (exosome component 4)
- CDK1 (cyclin dependent kinase 1)
- MKI67 (marker of proliferation Ki-67)
- HJURP (Holliday junction recognition protein)
- PRC1 (protein regulator of cytokinesis 1)
- FOSL1 (FOS like 1, AP-1 transcription factor subunit)
- PSMD12 (proteasome 26S subunit, non-ATPase 12)
- CENPE (centromere protein E)
- CORO1C (coronin 1C)
- UCHL1 (ubiquitin C-terminal hydrolase L1)
- IARS1 (isoleucyl-tRNA synthetase 1)
- MCM10 (minichromosome maintenance 10 replication initiation factor)
- ASNS (asparagine synthetase (glutamine-hydrolyzing))
- CDC25A (cell division cycle 25A)
- BUB1 (BUB1 mitotic checkpoint serine/threonine kinase)
- TRIP13 (thyroid hormone receptor interactor 13)
- ARPC5L (actin related protein 2/3 complex subunit 5 like)
- HMMR (hyaluronan mediated motility receptor)
- SCGB2A1 (secretoglobin family 2A member 1)
- KIF4A (kinesin family member 4A)
- DLGAP5 (DLG associated protein 5)
- ODC1 (ornithine decarboxylase 1)
- MAD2L1 (mitotic arrest deficient 2 like 1)
- NCAPG (non-SMC condensin I complex subunit G)
- CENPN (centromere protein N)
- RFC4 (replication factor C subunit 4)
- BIRC5 (baculoviral IAP repeat containing 5)
- MIS18A (MIS18 kinetochore protein A)
- CENPA (centromere protein A)
- LTF (lactotransferrin)
- SHCBP1 (SHC binding and spindle associated 1)
- RPIA (ribose 5-phosphate isomerase A)
- ASPM (assembly factor for spindle microtubules)
- PYCR1 (pyrroline-5-carboxylate reductase 1)
- TXNDC9 (thioredoxin domain containing 9)
- OIP5 (Opa interacting protein 5)
- CCNA2 (cyclin A2)
- TTK (TTK protein kinase)
- NQO1 (NAD(P)H quinone dehydrogenase 1)
- XIST (X inactive specific transcript)
- NEK2 (NIMA related kinase 2)
- TOP2A (DNA topoisomerase II alpha)
- DHRS2 (dehydrogenase/reductase 2)
- MTHFD2 (methylenetetrahydrofolate dehydrogenase (NADP+ dependent) 2, methenyltetrahydrofolate cyclohydrolase)
- EIF5B (eukaryotic translation initiation factor 5B)
- RRM2 (ribonucleotide reductase regulatory subunit M2)
- CCNF (cyclin F)
- EMG1 (EMG1 N1-specific pseudouridine methyltransferase)
- NUP98 (nucleoporin 98 and 96 precursor)
- KIF18B (kinesin family member 18B)
- APOBEC3B (apolipoprotein B mRNA editing enzyme catalytic subunit 3B)
- PHGDH (phosphoglycerate dehydrogenase)
- ORC6 (origin recognition complex subunit 6)
- CAPN6 (calpain 6)
- KIF14 (kinesin family member 14)
- DTL (denticleless E3 ubiquitin protein ligase adapter)
- GGH (gamma-glutamyl hydrolase)
- CRIP1 (cysteine rich protein 1)
- PBK (PDZ binding kinase)
- CDC6 (cell division cycle 6)
- PDSS1 (decaprenyl diphosphate synthase subunit 1)
- UBE2S (ubiquitin conjugating enzyme E2 S)
- FANCI (FA complementation group I)
- NCAPH (non-SMC condensin I complex subunit H)
- ESR1 (estrogen receptor 1)
- COL6A2 (collagen type VI alpha 2 chain)
- GRWD1 (glutamate rich WD repeat containing 1)
- CHEK2 (checkpoint kinase 2)
- CKS2 (CDC28 protein kinase regulatory subunit 2)
- TSPAN13 (tetraspanin 13)
- RFC3 (replication factor C subunit 3)
- AURKA (aurora kinase A)
- CEP55 (centrosomal protein 55)
- UBE2C (ubiquitin conjugating enzyme E2 C)
- ANP32E (acidic nuclear phosphoprotein 32 family member E)
- TNC (tenascin C)
- RFC5 (replication factor C subunit 5)
- CDKN3 (cyclin dependent kinase inhibitor 3)
- CDC20 (cell division cycle 20)
- SCGB1D2 (secretoglobin family 1D member 2)
- CDCA3 (cell division cycle associated 3)
- GINS2 (GINS complex subunit 2)
- PTGDS (prostaglandin D2 synthase)
- MELK (maternal embryonic leucine zipper kinase)
- BAG2 (BAG cochaperone 2)
- MSX1 (msh homeobox 1)
